# Ixazomib citrate_NCI-H2122

Organism: Homo sapiens
Source: Harmonizome dataset Tahoe Therapeutics Tahoe 100M Perturbation Atlas
Set type: drug perturbation
Association: gene-drug perturbation associations by differential expression of gene following drug perturbation
Measurement: gene expression by RNA-seq

Ixazomib citrate perturbation in NCI-H2122 cell line (Tahoe Therapeutics)

Increased expression (100):
- HSP90AA1 (heat shock protein 90 alpha family class A member 1)
- HSP90AB1 (heat shock protein 90 alpha family class B member 1)
- HSPA8 (heat shock protein family A (Hsp70) member 8)
- PDE4D (phosphodiesterase 4D)
- ATP1B1 (ATPase Na+/K+ transporting subunit beta 1)
- KRT17 (keratin 17)
- IGF2 (insulin like growth factor 2)
- HSPD1 (heat shock protein family D (Hsp60) member 1)
- PSD3 (pleckstrin and Sec7 domain containing 3)
- CD55 (CD55 molecule (Cromer blood group))
- HSPH1 (heat shock protein family H (Hsp110) member 1)
- GBE1 (1,4-alpha-glucan branching enzyme 1)
- ASPH (aspartate beta-hydroxylase)
- PRKCA (protein kinase C alpha)
- RAB7A (RAB7A, member RAS oncogene family)
- UBC (ubiquitin C)
- PTGES3 (prostaglandin E synthase 3)
- C3 (complement C3)
- TUSC3 (tumor suppressor candidate 3)
- HSPA9 (heat shock protein family A (Hsp70) member 9)
- HSPB1 (heat shock protein family B (small) member 1)
- HNRNPU (heterogeneous nuclear ribonucleoprotein U)
- TRIO (trio Rho guanine nucleotide exchange factor)
- PSMD11 (proteasome 26S subunit, non-ATPase 11)
- RNF149 (ring finger protein 149)
- DNAJB1 (DnaJ heat shock protein family (Hsp40) member B1)
- ELL2 (elongation factor for RNA polymerase II 2)
- EIF3E (eukaryotic translation initiation factor 3 subunit E)
- RB1CC1 (RB1 inducible coiled-coil 1)
- ESYT2 (extended synaptotagmin 2)
- C6orf132 (chromosome 6 open reading frame 132)
- LRCH1 (leucine rich repeats and calponin homology domain containing 1)
- AKAP13 (A-kinase anchoring protein 13)
- AP2B1 (adaptor related protein complex 2 subunit beta 1)
- CYP3A5 (cytochrome P450 family 3 subfamily A member 5)
- PSMD14 (proteasome 26S subunit, non-ATPase 14)
- KYNU (kynureninase)
- PDLIM5 (PDZ and LIM domain 5)
- TBC1D22A (TBC1 domain family member 22A)
- AGTPBP1 (ATP/GTP binding carboxypeptidase 1)
- TNIP1 (TNFAIP3 interacting protein 1)
- UBR3 (ubiquitin protein ligase E3 component n-recognin 3)
- ZMYND8 (zinc finger MYND-type containing 8)
- RPL10A (ribosomal protein L10a)
- MCTP1 (multiple C2 and transmembrane domain containing 1)
- EIF4A3 (eukaryotic translation initiation factor 4A3)
- PDE10A (phosphodiesterase 10A)
- SLC38A1 (solute carrier family 38 member 1)
- FN1 (fibronectin 1)
- HPCAL1 (hippocalcin like 1)
- PSMD2 (proteasome 26S subunit ubiquitin receptor, non-ATPase 2)
- KANSL1 (KAT8 regulatory NSL complex subunit 1)
- LOXL2 (lysyl oxidase like 2)
- MAP2K1 (mitogen-activated protein kinase kinase 1)
- EIF4A1 (eukaryotic translation initiation factor 4A1)
- NDUFV2 (NADH:ubiquinone oxidoreductase core subunit V2)
- SMOC1 (SPARC related modular calcium binding 1)
- PCBP3 (poly(rC) binding protein 3)
- DHX36 (DEAH-box helicase 36)
- SPTBN1 (spectrin beta, non-erythrocytic 1)
- STK24 (serine/threonine kinase 24)
- MYOF (myoferlin)
- UBE2K (ubiquitin conjugating enzyme E2 K)
- SEMA3C (semaphorin 3C)
- HSPA1A (heat shock protein family A (Hsp70) member 1A)
- PNN (pinin, desmosome associated protein)
- BASP1 (brain abundant membrane attached signal protein 1)
- PSMD1 (proteasome 26S subunit, non-ATPase 1)
- KIF5B (kinesin family member 5B)
- ZEB1 (zinc finger E-box binding homeobox 1)
- USP34 (ubiquitin specific peptidase 34)
- MAP4 (microtubule associated protein 4)
- BICD1 (BICD cargo adaptor 1)
- DOCK5 (dedicator of cytokinesis 5)
- DNAJA1 (DnaJ heat shock protein family (Hsp40) member A1)
- NCKAP1 (NCK associated protein 1)
- ERC2 (ELKS/RAB6-interacting/CAST family member 2)
- WDR43 (WD repeat domain 43)
- BRWD3 (bromodomain and WD repeat domain containing 3)
- HIBCH (3-hydroxyisobutyryl-CoA hydrolase)
- PPARD (peroxisome proliferator activated receptor delta)
- IFIT3 (interferon induced protein with tetratricopeptide repeats 3)
- RPS24 (ribosomal protein S24)
- AFF1 (ALF transcription elongation factor 1)
- FUBP1 (far upstream element binding protein 1)
- TMPRSS4 (transmembrane serine protease 4)
- COPA (coat protein complex I subunit alpha)
- CSNK1A1 (casein kinase 1 alpha 1)
- RPL13A (ribosomal protein L13a)
- BNIP3L (BCL2 interacting protein 3 like)
- PPFIBP1 (PPFIB scaffold protein 1)
- NEMF (nuclear export mediator factor)
- ARL6IP1 (ARL6 interacting reticulophagy regulator 1)
- ROCK2 (Rho associated coiled-coil containing protein kinase 2)
- RND3 (Rho family GTPase 3)
- CHORDC1 (cysteine and histidine rich domain containing 1)
- HERC4 (HECT and RLD domain containing E3 ubiquitin protein ligase 4)
- NIPBL (NIPBL cohesin loading factor)
- RASSF8 (Ras association domain family member 8)
- TANK (TRAF family member associated NFKB activator)

Decreased expression (100):
- PABPC1 (poly(A) binding protein cytoplasmic 1)
- VIM (vimentin)
- GAPDH (glyceraldehyde-3-phosphate dehydrogenase)
- TMSB10 (thymosin beta 10)
- PTMA (prothymosin alpha)
- RPS6 (ribosomal protein S6)
- NDRG1 (N-myc downstream regulated 1)
- RPL23 (ribosomal protein L23)
- ACTG1 (actin gamma 1)
- MYO1E (myosin IE)
- HSPA5 (heat shock protein family A (Hsp70) member 5)
- HSP90B1 (heat shock protein 90 beta family member 1)
- GRB10 (growth factor receptor bound protein 10)
- PKM (pyruvate kinase M1/2)
- RPS19 (ribosomal protein S19)
- RICTOR (RPTOR independent companion of MTOR complex 2)
- MAP4K4 (mitogen-activated protein kinase kinase kinase kinase 4)
- BTG1 (BTG anti-proliferation factor 1)
- PTK2 (protein tyrosine kinase 2)
- MMAB (metabolism of cobalamin associated B)
- POTEF (POTE ankyrin domain family member F)
- HELZ (helicase with zinc finger)
- REV3L (REV3 like, DNA directed polymerase zeta catalytic subunit)
- RBPJ (recombination signal binding protein for immunoglobulin kappa J region)
- MDM2 (MDM2 proto-oncogene)
- KDM5B (lysine demethylase 5B)
- CALD1 (caldesmon 1)
- CD109 (CD109 molecule)
- YWHAZ (tyrosine 3-monooxygenase/tryptophan 5-monooxygenase activation protein zeta)
- BAIAP2L1 (BAR/IMD domain containing adaptor protein 2 like 1)
- RABGEF1 (RAB guanine nucleotide exchange factor 1)
- AKAP9 (A-kinase anchoring protein 9)
- B2M (beta-2-microglobulin)
- RPL35A (ribosomal protein L35a)
- GPC6 (glypican 6)
- SPARC (secreted protein acidic and cysteine rich)
- POLR2A (RNA polymerase II subunit A)
- P4HA1 (prolyl 4-hydroxylase subunit alpha 1)
- ZFAND3 (zinc finger AN1-type containing 3)
- CALU (calumenin)
- AHNAK (AHNAK nucleoprotein)
- PHF21A (PHD finger protein 21A)
- PTPN12 (protein tyrosine phosphatase non-receptor type 12)
- CCNI (cyclin I)
- P4HB (prolyl 4-hydroxylase subunit beta)
- GOLGA4 (golgin A4)
- BAZ2A (bromodomain adjacent to zinc finger domain 2A)
- PAFAH1B1 (platelet activating factor acetylhydrolase 1b regulatory subunit 1)
- S100A10 (S100 calcium binding protein A10)
- CTNNA1 (catenin alpha 1)
- RRBP1 (ribosome binding protein 1)
- ACBD3 (acyl-CoA binding domain containing 3)
- SRPK2 (SRSF protein kinase 2)
- HILPDA (hypoxia inducible lipid droplet associated)
- CEP350 (centrosomal protein 350)
- TXNIP (thioredoxin interacting protein)
- HBP1 (HMG-box transcription factor 1)
- CYP1B1 (cytochrome P450 family 1 subfamily B member 1)
- ITGB1 (integrin subunit beta 1)
- SPAG9 (sperm associated antigen 9)
- EPS8 (EGFR pathway substrate 8, signaling adaptor)
- S100A6 (S100 calcium binding protein A6)
- NUCKS1 (nuclear casein kinase and cyclin dependent kinase substrate 1)
- HLA-B (major histocompatibility complex, class I, B)
- RAB1A (RAB1A, member RAS oncogene family)
- PCBP2 (poly(rC) binding protein 2)
- KDM3A (lysine demethylase 3A)
- ATXN1 (ataxin 1)
- TSC22D2 (TSC22 domain family member 2)
- BRAF (B-Raf proto-oncogene, serine/threonine kinase)
- YBX3 (Y-box binding protein 3)
- YAP1 (Yes1 associated transcriptional regulator)
- PUM1 (pumilio RNA binding family member 1)
- FAM162A (family with sequence similarity 162 member A)
- RPL12 (ribosomal protein L12)
- SREK1 (splicing regulatory glutamic acid and lysine rich protein 1)
- PDIA3 (protein disulfide isomerase family A member 3)
- PLEKHA1 (pleckstrin homology domain containing A1)
- RYBP (RING1 and YY1 binding protein)
- PTGES2 (prostaglandin E synthase 2)
- PRRC2C (proline rich coiled-coil 2C)
- RPS15 (ribosomal protein S15)
- DDX60 (DExD/H-box helicase 60)
- XPO1 (exportin 1)
- EEF2 (eukaryotic translation elongation factor 2)
- CD44 (CD44 molecule (IN blood group))
- MBNL1 (muscleblind like splicing regulator 1)
- RPLP2 (ribosomal protein lateral stalk subunit P2)
- ZFP36L1 (ZFP36 like 1 zinc finger CCCH-type)
- ATP11B (ATPase phospholipid transporting 11B (putative))
- RPL37 (ribosomal protein L37)
- PHIP (PHIP subunit of CUL4-Ring ligase complex)
- TTC3 (tetratricopeptide repeat domain 3)
- NEDD4L (NEDD4 like E3 ubiquitin protein ligase)
- MEF2A (myocyte enhancer factor 2A)
- TMOD3 (tropomodulin 3)
- FOXO3 (forkhead box O3)
- PPP2R2A (protein phosphatase 2 regulatory subunit Balpha)
- RPL21 (ribosomal protein L21)
- SRRM2 (serine/arginine repetitive matrix 2)
